Set: KPT-185
Species: Homo sapiens
Database: Harmonizome dataset LINCS L1000 CMAP Chemical Perturbation Consensus Signatures
Set type: small molecule perturbation
Association: gene-small molecule associations by differential expression of gene following small molecule perturbation
Measurement: gene expression by L1000 assay

Increased expression (57):
FRS2, E2F2, ALDOC, RHOBTB1, RALGDS, COPS7A, TNFRSF1A, GADD45B, ID2, SESN1, ANGPTL2, MAGEA11, TIPARP, ING4, MDM2, ASPA, TP53I3, PDK2, SP100, SCGB1D2, ZNF415, SLC6A2, TENT5A, NOX4, MT1E,
MX2, H2BC12, BTBD3, IFITM2, PBX2P1, IFITM3, FMO4, ABCA8, FAM32A, FABP4, TRIM21, DUSP14, KCNJ6, FDXR, PELI2, SPATA7, CTSL, PRSS23, ZNF155, TLR3, CLSTN2, AAMDC, SV2B, MT1H, IFIT1,
ABHD4, DHX58, CTAG2, NOTCH4, ZNF83, PHTF1, SP110

Decreased expression (37):
- MYO1D (myosin ID)
- RPS5 (ribosomal protein S5)
- LBR (lamin B receptor)
- PTDSS1 (phosphatidylserine synthase 1)
- TCEA1 (transcription elongation factor A1)
- XPOT (exportin for tRNA)
- HNRNPA3 (heterogeneous nuclear ribonucleoprotein A3)
- CREB3L2 (cAMP responsive element binding protein 3 like 2)
- COPZ1 (coat protein complex I subunit zeta 1)
- PYCR1 (pyrroline-5-carboxylate reductase 1)
- RIOX2 (ribosomal oxygenase 2)
- FTH1 (ferritin heavy chain 1)
- GMPS (guanosine monophosphate synthase)
- PAX5 (paired box 5)
- CHCHD3 (coiled-coil-helix-coiled-coil-helix domain containing 3)
- OLA1 (Obg like ATPase 1)
- NSD2 (nuclear receptor binding SET domain protein 2)
- PCK2 (phosphoenolpyruvate carboxykinase 2, mitochondrial)
- PSAT1 (phosphoserine aminotransferase 1)
- ATP11B (ATPase phospholipid transporting 11B (putative))
- YARS1 (tyrosyl-tRNA synthetase 1)
- ODC1 (ornithine decarboxylase 1)
- CBS (cystathionine beta-synthase)
- RUFY1 (RUN and FYVE domain containing 1)
- GTSE1 (G2 and S-phase expressed 1)
- COQ2 (coenzyme Q2, polyprenyltransferase)
- CCNB1 (cyclin B1)
- GINS2 (GINS complex subunit 2)
- THG1L (tRNA-histidine guanylyltransferase 1 like)
- TACC3 (transforming acidic coiled-coil containing protein 3)
- DESI1 (desumoylating isopeptidase 1)
- ENOPH1 (enolase-phosphatase 1)
- PBK (PDZ binding kinase)
- GSTZ1 (glutathione S-transferase zeta 1)
- BRCA1 (BRCA1 DNA repair associated)
- NOC4L (nucleolar complex associated 4 homolog)
- CHD1L (chromodomain helicase DNA binding protein 1 like)
